Organism: Homo sapiens
Source: Enrichr library LINCS L1000 Chem Pert
Set type: genes differentially expressed after treatment with a drug or compound
Resource: https://clue.io/

Up-regulated or higher (104):
AAK1, ABCC6, ACTB, ADGRB1, ADRA2B, AGK, AGPAT5, AMACR, AMDHD2, ANKRD36BP2, AP3D1, ARHGAP6, ARID1A, ARID3B, ARIH1, ARMCX6, ARMH3, ASMTL, ATP2C1, B4GALT3, BABAM2, BAHD1, BBIP1, BLK, BLOC1S1,
BLVRB, BMP10, C1orf35, C5, CAPN10, CAST, CBFA2T2, CCDC144A, CCDC91, CD164, CD6, CDADC1, CDC42SE1, CEP63, CHD3, CLDN15, CLEC4A, CNOT3, CNOT8, COL4A3, COPS8, COQ8A, CPS1, CPS1-IT1, CTR9,
CYP46A1, CYP51A1, DCHS2, DERA, DHRS12, DKK3, DNAH3, DNTTIP2, DRD1, EBP, EGFR, EIF3M, EIF4B, EPHX2, EPOR, FBXL12, FER, FOXG1, FOXJ3, FUBP1, GAPDH, GFAP, GHITM, GINS3, GPATCH3,
GREM1, GRIA1, H1-10, HESX1, HSPH1, IER3, IFI44L, IL27RA, INVS, LOXL1, LRPAP1, MELK, MNAT1, NALF2, NOP14-AS1, NPHP4, NUCB2, OXA1L, PIP4K2B, PKP3, PLS1, PRB1, PWP1, RETREG2, STX1A,
WIPI1, XK, ZNRF4, ZP2

Down-regulated or lower (78):
SKIC2, FAM149B1, PLEKHH3, CDK10, DIP2C, AP1M2, KCNJ12, MAP1A, LINC01565, TRIO, PCLAF, IMPG1, SERPINA6, SH3BP5, NABP1, LAMP2, JMJD7, IL21R, CLEC1B, DTX2, CPD, EIF4E2, ZNF407, CEP72, AKR1B1,
ASIC2, MVB12B, FOXN3, PPP1CA, OR2J3, AHCYL2, PMAIP1, CHD8, SIGLEC8, TCP11L1, SPEN, PLCE1, FKBP4, ATXN10, ALDH3A2, PACRG, ARPC2, NRIP3, CD84, CAPG, ANKRA2, HDAC6, TAFAZZIN, ATP2B3, LHX2,
TALDO1, MPZL1, NPR2, TRMT13, DSCC1, ABHD2, H2BC8, PPP6R1, ADAM23, GYG2, MRPL19, GMCL1, SMNDC1, ALDOA, FLAD1, GNRHR, ACAA1, TANC2, ABCD3, SPICE1, ACKR1, CA4, HEBP1, INTS9, SNHG20,
SMYD3, CDC40, BBS9

Gene list: CPC006 RMGI 6H-bms-536924-11.1
